SAFB2 (DataSet_02_150)
Homo sapiens, KnockTF

Method: differential expression after knockdown or knockout of a transcription factor or cofactor; direction is not given

Most changed genes, in the source's order (500):
SEPTIN10, ANO1, FAM110B, MYRIP, CFAP299, TTLL10, TTC39C, CDH1, CCDC40, SORBS2, ATP8B1, CLIP4, SOX13, CAGE1, ATL1, CAP2, CPLX2, FRMD1, POPDC2, PEX11A, SPMAP2, SYCP3, PRAM1, TEKT5, HR,
MT1H, CIMIP2C, TACC2, CGB7, ZFP28, EPDR1, CC2D2B, MAGEA11, DPYD, PRODH2, CKM, FHL1, NPAS2, POLR2J2, RGS11, IGSF9B, MYO3A, ST8SIA5, HEG1, PRKN, C12orf75, ACOT2, ATP6V1C2, JAM2, NLRP3,
SPARCL1, ACP3, TG, LY75, TRPM3, SLC14A1, PIK3R5, FBN3, PLA2G4D, RUNX3, RUNX1T1, COL5A1, PCDH12, NLRC5, ANK2, SLC26A7, SLC35F3, KIAA1671, MUSTN1, HLA-DPA1, FZD3, LTB, KCNG1, PLA2G4A, CHST5,
SGCB, MCTP1, PROM1, TECTA, ZNF541, MATN2, ZIC1, PYGO1, DNAH2, LOC283038, HCST, FABP5P3, FAM151B, BOLL, CPLX3, ABLIM1, CDH2, RSAD2, ARHGEF10L, TFAP2B, BIRC7, STAT4, DISP1, DPYSL5, HPGDS,
TGFA, AQP2, TSHZ2, SLIT1, MYT1, GATA3, RARRES2, HEPACAM, PALM2AKAP2, NTS, TSPAN6, CALCR, LAMB4, ZNF516, GSTM5, FAM50B, KIF5C, RAB37, TH, CYP1A1, MYO10, PAWR, VIPR1, MIA, ITIH4,
PROC, CACNA1G, MMP25, ITGA6, SEC14L5, RHOU, KCNH3, UACA, SERPINA10, NR1I2, DCDC2, TKTL2, PPP1R9A, PKD1L2, NLGN1, GIMAP8, RXFP1, GPBAR1, S1PR3, ZNF667, SCAMP5, TNFRSF25, ZFP91-CNTF, LINC01816, LIF,
MTUS1, CATSPERE, PLB1, HPX, DTX3, CCDC149, NPB, CATSPER4, SLC67A1-AS, ATP8B4, ST14, TBC1D16, XIRP1, LDB2, PHETA2, EXD1, B3GNT3, KLRK1, NACA4P, FBXW10B, EPSTI1, PRSS38, RECK, TMEM100, SLC6A12,
WDR88, PXT1, PLAC8L1, OR1F2P, DLX6, TNFRSF9, PDZD4, ADCY2, IL11, AQP9, ECM2, KCNIP3, TFAP2E, XAF1, EPHB2, POU2F3, LRIG3, GNAL, CACNA1B, HSPB8, WDR72, LRRN4CL, KCNJ12, SBSN, LOC440700,
PCDHGA7, LOC100130950, H3C7, GPR179, PLEKHB1, NECAB2, CAPN11, TAS1R1, LYPD4, PNLDC1, TNFRSF10C, GLOD5, HBB, LY6G5C, MYO1H, LIPA, AIFM3, ACSS3, UPK1B, NCF2, AMPD1, SMAD9, THAP10, DTNA, ETS1,
BCL2A1, GALNT14, ACTC1, CD302, TNFRSF6B, ANKAR, CYP2D6, TAS2R60, ABHD1, MYBPC2, CDH15, TRIM55, PTPN14, GSTA2, FSTL4, FADS6, CALR3, KCNE1, COPZ2, RIC3, JAZF1, SNORA40, MS4A2, SLC8A2, APOL3,
SLC2A9, H19, COL16A1, CRISPLD2, PTPRZ1, MOGAT3, TMEM176B, RGS9, HGFAC, VNN1, KIF17, IL13RA2, KLB, GOLM1, GARIN1B, ADAMTS17, PTGES, DOCK1, JPH3, PDE1C, ADAMTSL3, SYN2, MX1, SLC30A2, LRRC2,
FHIP1A, IGDCC3, CLVS1, TRIM72, ZC3H12D, SOX2, CACNB4, GPR132, TRARG1, MYH6, ATAD3C, ADRA2B, DGKG, KHDC1L, H2AC4, ACTA1, TSPAN18, WWC1, PEDS1-UBE2V1, S1PR5, HIVEP2, CCNP, SHD, LARGE1, AOX1,
MZB1, NR2F1, SLCO3A1, TNFSF10, FAM131C, COL7A1, TBC1D30, MYO1G, GEM, SPATA21, TSPAN15, ADAMTS9, LTC4S, ZNF415, ULK2, GJA3, GPR84, RSPH1, ALCAM, SLC23A1, MORN3, OSBPL1A, LRIG1, UBASH3B, FAIM2,
KCNRG, EPS8L3, TCN1, IQCN, ATP9A, SLAMF9, FREM1, MYO1A, ZBTB20, SMAD1, MFAP2, DUSP4, ABCC11, DDC, HAVCR2, SLC38A4, BDH1, PGLYRP4, SPINK1, EBF1, ZNF610, GPR34, RGMB, NEUROG2, KIRREL1,
ENTPD8, C10orf55, PARD6G, SNORA71B, CHST15, CXCR4, C1orf21, LRAT, ADCY10, A1CF, CMTM7, HVCN1, CALML6, CASP4, DNAH7, PLAAT3, SEMA3G, CPB2, KCNK6, NTRK3, RHBDL3, MEP1B, XCL1, OLAH, TMPRSS15,
KRT15, SYNM, TAFA2, HOXC10, HAL, USHBP1, CORIN, TSTD1, CFAP95, ESPNL, UCN2, ANKRD35, CD74, MT1G, BSPRY, CBLIF, ZNF385B, RAPH1, ABLIM3, HDAC9, DYDC2, MTTP, ANKRD1, SLC5A11, MUC20,
CARINH, SNTB1, CLEC18A, KRT27, ZHX2, CAPN3, PLPP3, PDE6G, TMEM40, GNRH2, DMKN, FER1L4, NAPSB, LRRC43, ABCB1, VAMP5, NRG2, PPP3CA-DT, ROBO1, MS4A3, KLRF1, HECW2, TMEM232, SCN4A, PARP10,
ASB4, FGFR2, FRY, NRP1, IGFALS, SERPINA4, RRN3P2, KCNA7, SLC1A2, RIPOR2, GHR, GALNT3, FGF23, LTBP2, KIAA1217, XPNPEP2, SPINK4, RAB9B, TCP11, TRPM1, ANO3, MYBPC3, FHOD3, PI15, SPTBN5,
CLCA2, MYOF, CYP11A1, MARVELD3, IL22RA1, SYT14, SPATA9, LGSN, CDH22, CLEC1A, GHRL, AFAP1L1, JAML, TMEM169, MNDA, SGMS2, SLC45A2, HTR4, LRTM2, SLC22A11, ONECUT1, SDR9C7, SLC22A13, SLC22A1, HOXD8,
GREM2, PCBP3, FAM3B, MRGPRE, PIWIL3, POU3F1, LDLRAD2, CLCN1, PAX5, OR2C3, ABCA4, MOG, PAPOLB, KIR2DS4, PRRT4, FRG2B, ZNF853, MYADML, HLA-DMB, POU5F2, LOC283299, CTSO, TEX13A, SSTR3, MMP11
